CPC006 VCAP 24H-bo2 (inhibits rad51)-40.0
Homo sapiens, Enrichr library LINCS L1000 Chem Pert

Set type: genes differentially expressed after treatment with a drug or compound
Resource: https://clue.io/

Up-regulated or higher (51):
CALCRL ANKRD12 GPRASP3 SYNGR3 CAPRIN1 EHMT1 TAFAZZIN GTF2E2 CASKIN2 AKT1 BSPRY ERGIC3 FBXO9 COL10A1 SKIC2 CCR9 HSP90B1 NREP CCNA2 BMAL1 APOE MELK CLN3 DICER1 CRBN
ASF1A TANK DUT ARHGAP12 COLGALT2 CEP104 GRM1 EP300 BNC2 CCL5 BMP3 ABCA1 EI24 ZNF586 ADH5 C12orf43 PTK2B HSPH1 NRF1 CD81 HNRNPH2 AASS NOTCH1 H2BC4 CDKN2D
PHGDH

Down-regulated or lower (36):
ACKR4, ALDOA, ALDOB, ASGR2, BLK, BMP10, BRD3OS, C1orf35, CASP1, CCL18, CELSR3, CENPS, CHRD, CLASRP, CLEC1B, CLINT1, CMA1, COPB2, CYP51A1, DUSP4, EPOR, FXYD7, GNPAT, HS3ST1, HS6ST1,
IL6ST, INTS3, MAPKAPK2, NPAS2, NUS1P3, PGRMC1, RECK, SESN1, SHTN1, SLC14A2, SPTAN1
